Organism: Homo sapiens
Source: Enrichr library LINCS L1000 Chem Pert
Set type: genes differentially expressed after treatment with a drug or compound
Resource: https://clue.io/

Up-regulated or higher (128):
ABCA1 ABCG1 ABLIM1 AKT3 ALDH1A3 AMDHD2 AMIGO2 ANXA4 ATP9A BEX3 BTF3 CAMK2N1 CAMLG CCNB1IP1 CCPG1 CD7 CDKN1C CIRBP CLDN5 CSGALNACT1 CSNK2A2 CUL7 CUX1 DKK3 DOCK9
DUSP4 EFEMP2 EIF3E EIF3L EIF4B EPAS1 EPHA4 EPHB2 ERCC1 ETHE1 FAM50A FOSB GAB2 GADD45B GALC GOLGA8A GOLGA8H GPR137B GSN H2AC6 HEBP1 HLA-DPA1 HLA-E HSD17B11 HSPG2
IDS IFITM1 IGBP1 IGFBP7 IRS2 ITGA3 KDM6B KLHL24 KYNU LAMC2 LDOC1 LETMD1 LGALS3 LTBP3 LXN MAF MAFF MAP2K5 ME3 MET MME MNT MTMR11 MXI1 N4BP2L2
NKG7 NOP53 NOTCH1 NPC1 NT5E OPTN ORAI3 PBXIP1 PGLS PHYH PIK3IP1 PLCB4 PNRC1 POLR1D PSAP PTPRO QPCT RAB31 RARRES1 RASSF2 RELB RGS10 RPL28 RPL38 RPS11
RPS6KA2 SAT1 SCAMP1 SEMA3C SERPINB1 SERPINE1 SLC16A6 SNHG32 SOD2 SOX4 SPINT2 STX1A TBCA TFPI TFPI2 TGM2 THBS3 TNIP1 TPP1 TRAPPC6A TRIB2 TSPAN31 UBXN1 USE1 VAT1
VDAC1 WDR45 YPEL5

Down-regulated or lower (180):
MCM7, CCNB2, LTF, SHCBP1, CDC25A, NEIL3, CXCL14, S100A9, POLR3K, RFC4, SPC25, KIF20A, RAD51, NCAPG, HMGB2, TYMS, IDI1, CDC45, TTK, VRK1, SNRPA1, MAD2L1, ANP32E, KRT14, IGL,
CIT, GINS3, TMPO, GINS4, DHFR, SPDL1, PSAT1, ITGB3BP, RPA3, RFC2, NUSAP1, DSCC1, EIF4EBP1, RAD54L, NUDT1, KIF18B, LMNB1, CDC7, NHERF1, UBE2C, DNA2, PEG10, PLAC8, TIMELESS, ASF1B,
MCM10, TACC3, SUV39H1, AURKB, RACGAP1, E2F8, RNASEH2A, GINS1, HMMR, LBR, KPNA2, KIF15, CDCA8, CENPU, LIG1, AURKA, STRA13, CSRP2, MCAM, POLA2, MCM5, BRIP1, TK1, PRC1, SAP30,
KRT5, BUB1, RAD51C, CDK1, KIF4A, PRIM1, FBXO5, CDC20, PBK, TRIP13, GTSE1, H2AZ2, BLM, NDC80, SIVA1, TUBG1, SKP2, YKT6, RAD51AP1, RRM2, CDCA3, CDKN3, TIPIN, PIMREG, SDF2L1,
HAT1, FEN1, SMC4, WDHD1, BRCA1, DTL, PYCR1, ESPL1, SPAG5, CEP55, KIF23, PCLAF, ATAD2, PHGDH, POLE2, NCAPH, MYBL1, KIF14, MCM2, MYCBP, CENPA, S100A8, MCM3, EZH2, DBF4,
OIP5, BIRC5, S100A2, ZWINT, CA2, PLK1, TPX2, MYBL2, DEPDC1, CCNA2, DLGAP5, FAM111A, USP1, SKA1, GCLM, MCM4, ESR1, NUP85, TOP2A, SMC2, MCM6, FOXM1, ASPM, HJURP, NEK2,
GINS2, MKI67, ATP5MC1, CKS1B, CDCA4, MAL, DHCR24, NEMP1, NREP, PLK4, FKBP14, CDK2, SNRNP25, STIL, PSPH, TMEM97, PPP1R3C, FANCI, CENPN, CCNF, RAD54B, NCAPD3, KIF11, HELLS, RFC3,
NCAPG2, CCND3, CDC6, EXO1, ORC6

Gene list: LJP005 A549 24H-torin-2-0.12
